Gene list: CPC017 A549 6H-ag-879-10.0
Species: Homo sapiens
Database: Enrichr library LINCS L1000 Chem Pert
Set type: genes differentially expressed after treatment with a drug or compound
Resource: https://clue.io/

Up-regulated or higher (62):
- ADAM20 (ADAM metallopeptidase domain 20)
- ADH5 (alcohol dehydrogenase 5 (class III), chi polypeptide)
- ADRA2B (adrenoceptor alpha 2B)
- AGL (amylo-alpha-1,6-glucosidase and 4-alpha-glucanotransferase)
- ALG8 (ALG8 alpha-1,3-glucosyltransferase)
- ANP32A (acidic nuclear phosphoprotein 32 family member A)
- APEH (acylaminoacyl-peptide hydrolase)
- ASMT (acetylserotonin O-methyltransferase)
- ASRGL1 (asparaginase and isoaspartyl peptidase 1)
- ATF2 (activating transcription factor 2)
- ATOSB (atos homolog B)
- C11orf71 (chromosome 11 open reading frame 71)
- C2CD5 (C2 calcium dependent domain containing 5)
- CAPN10 (calpain 10)
- CBLL1 (Cbl proto-oncogene like 1)
- CCDC30 (coiled-coil domain containing 30)
- CCDC59 (coiled-coil domain containing 59)
- CCL25 (C-C motif chemokine ligand 25)
- CDC14A (cell division cycle 14A)
- CDH3 (cadherin 3)
- CEP85 (centrosomal protein 85)
- COL8A2 (collagen type VIII alpha 2 chain)
- CYP2W1 (cytochrome P450 family 2 subfamily W member 1)
- DAPK1 (death associated protein kinase 1)
- DRD2 (dopamine receptor D2)
- DYNC2LI1 (dynein cytoplasmic 2 light intermediate chain 1)
- EPHA3 (EPH receptor A3)
- F3 (coagulation factor III, tissue factor)
- GLP2R (glucagon like peptide 2 receptor)
- GRID2 (glutamate ionotropic receptor delta type subunit 2)
- HEMK1 (HemK methyltransferase 1, mitochondrial release factors N(5)-glutamine)
- HUS1 (HUS1 checkpoint clamp component)
- IL22RA1 (interleukin 22 receptor subunit alpha 1)
- ITGA4 (integrin subunit alpha 4)
- ITGA7 (integrin subunit alpha 7)
- ITPR1 (inositol 1,4,5-trisphosphate receptor type 1)
- JUN (Jun proto-oncogene, AP-1 transcription factor subunit)
- KCTD14 (potassium channel tetramerization domain containing 14)
- KDM4A (lysine demethylase 4A)
- KLHL20 (kelch like family member 20)
- MAIP1 (matrix AAA peptidase interacting protein 1)
- NOX1 (NADPH oxidase 1)
- NPBWR2 (neuropeptides B and W receptor 2)
- NPR1 (natriuretic peptide receptor 1)
- NPRL3 (NPR3 like, GATOR1 complex subunit)
- PIP4K2A (phosphatidylinositol-5-phosphate 4-kinase type 2 alpha)
- PMP22 (peripheral myelin protein 22)
- PPFIBP2 (PPFIB scaffold protein 2)
- PPP4C (protein phosphatase 4 catalytic subunit)
- PRCP (prolylcarboxypeptidase)
- PRKX (protein kinase cAMP-dependent X-linked catalytic subunit)
- SHTN1 (shootin 1)
- SLC5A6 (solute carrier family 5 member 6)
- SNCA (synuclein alpha)
- SOS2 (SOS Ras/Rho guanine nucleotide exchange factor 2)
- TAF4 (TATA-box binding protein associated factor 4)
- TALDO1 (transaldolase 1)
- TANC2 (tetratricopeptide repeat, ankyrin repeat and coiled-coil containing 2)
- TRIM13 (tripartite motif containing 13)
- UBQLN2 (ubiquilin 2)
- UCP3 (uncoupling protein 3)
- ZWINT (ZW10 interacting kinetochore protein)

Down-regulated or lower (38):
ADAMTS2 AHNAK ARHGAP25 ASXL2 AZGP1P1 B4GALT7 BBS4 C6orf62 CAPZA2 CCL5 CCL8 CCND3 CD320 CDC45 CENPC CLEC16A COG7 COL5A1 CORO1A DAPK3 DNAI2 DNASE1L1 EED EHD1 FCAR
GAS2 GNAS HADHA HOXA11 HSPH1 ITCH KYAT3 MELK MYO1F NRG1 OLFML2B OR7C1 PPP1R17
